Gene list: BRD-K51454545
Species: Homo sapiens
Database: Harmonizome dataset LINCS L1000 CMAP Chemical Perturbation Consensus Signatures
Set type: small molecule perturbation
Association: gene-small molecule associations by differential expression of gene following small molecule perturbation
Measurement: gene expression by L1000 assay

Increased expression (246):
PFN1, SNU13, LASP1, OTUB1, HAUS5, TLR8, MRPL4, SNRPA, KDM8, FLII, DIDO1, ADRM1, CAPNS1, ZNF232, ADRA1D, POLDIP3, MRGBP, SIRAL2, PSMB3, SNRNP40, BRD3OS, MRPS34, TAS2R7, SRRM1, PCBP2,
IFNA7, ZYX, USH1C, SNRPF, SIRT6, GNRHR, CTDSP1, SLC29A1, CTDNEP1, MGAT4C, DRD5, IFNA4, ADAM5, HDHD5, MS4A2, CFL1, CBLN1, TMEM39B, PPP1R17, IFNA10, KCNJ6, MLST8, AGPAT1, CNN2, RANBP1,
ANP32A, MAGEA8, ACVR2B-AS1, ABLIM3, IMPDH1, RAB1B, BAZ1B, UBE2I, GDI2, SRF, MAPK14, XRCC6, CPA3, NXF2, FBL, ZNF154, MARCKSL1, RING1, ANKRD34C, APOBEC1, KCNN2, KLC2, CD33, EIF4B, TOR4A,
LAG3, FASTK, MCRS1, COPS6, DRAP1, PUM1, PSMA7, RIPOR2, PSMB6, INA, UBAP2L, COX10, SRSF4, SLC8A2, PCBP1, CEACAM4, KRT18, ACTN4, POTEKP, CYP26A1, CYP2C19, GPN2, SEPTIN9, CD96, C22orf46P,
NRSN2, ZC3H7B, PLCB2, MAP3K11, EIF3D, RALB, GGA1, RIC3, TMEM186, EIF4EBP1, ZNF512B, NEU3, COTL1, TRIM48, VPS35L, TCF20, AP2M1, RASA4, KIAA0319, LUZP2, EIF3G, ABCC8, PEF1, EPHA2, GPR3,
DESI1, MEFV, SLC5A7, ZNF783, MNX1, FPR2, NAT10, IL17A, PADI4, DDX56, CD63, DYSF, MED15, S100B, ABCF1, MYL6, EYA3, CYP4F11, TTLL12, PID1, TMED1, TMEM151B, GMEB2, CSTPP1, TSHR,
CCR5, BTBD2, NELFE, C1orf35, TFE3, LIN28A, CDIP1, ZFY, DIPK2B, CDK12, MYLK, FADD, CRISP1, CSNK2B, ZNF835, RPS6KA6, PYCR1, ATN1, SLC2A4RG, PSMB2, SLC39A2, CTNNA3, ZBTB22, RPL38, PTPN18,
CCDC177, SELL, MPO, SPAG7, PPM1F, SPRR1B, SLC20A2, DGCR11, TNFAIP1, TTLL4, RNPEP, RASL10A, NUCLEOLIN, GGA3, TBCB, RBM14, WDR74, LPA, RUSC2, MSL1, TRIM27, ASPH, PHB2, HMGA1, TADA2A,
EIF3K, MRPS18B, CCND3, TSC2, PTMA, CBX5, RAB3B, AOAH, ARID1A, RBFA, IGSF6, ZNF507, BCS1L, CCR2, RAD23A, TLE5, KAT2A, SYT13, GIMAP5, FOXE3, ARFGAP3, TIMELESS, GSE1, SLC2A3, GABRG2,
TSR3, CAPZB, LMNB2, HDGF, TNFRSF1A, COPZ1, HCFC1, NDRG3, UMPS, MYO7A, SECTM1, LCT, TRIM44, TMEM156, EEF2KMT, MYH9, NR1I2, VARS1, NSUN5, RBM42, TAS2R14

Decreased expression (195):
TMEM50A, MMD, VAMP7, CDS1, ENOPH1, EMX2, G3BP1, UGCG, TMSB10, RFK, NEDD9, AVIL, LAMP2, NEDD4L, MAGT1, PLLP, TMEM100, CPNE3, SLC31A1, BICD1, HSPA4L, COLQ, TMEM165, TNFAIP3, PLCB1,
AREL1, ATP6V1B1, IL1RAP, STK17A, CAMLG, SLC6A4, IL1R1, PDZD2, MIPEP, TMEM267, PGRMC1, SH3YL1, CCDC6, SACS, PIK3C2A, STK3, ACSL3, SAR1B, LYPLA1, SLC19A2, SC5D, MEF2A, TBPL1, HP, PANK3,
PPM1A, HMMR, VPS13B, SEPHS2, SGCE, DPY19L4, RPL37A, PKIA, RDH14, GAPVD1, GOLGA2P5, IFI44, NRIP1, KIF3A, ARL8B, ANKRA2, FKBP1B, TNFSF14, SEC24A, SULT1C2, RB1CC1, SLC25A46, IL21R, FNDC8, LACTB2,
CDK17, ERG28, FKTN, MBNL2, HOXD3, PPFIBP1, FOXN3, PEG10, MICU2, GDPD3, OSBPL3, GAP43, SLC25A32, ST6GALNAC5, USP1, WWTR1, RNF6, LYPD1, FZD3, ADAM12, MARCHF6, C5orf22, MTRF1, ITGAV, HSDL2,
HIVEP2, ENOX1, ETNK1, PRPS2, IL20RA, ZNF410, ATMIN, CROT, YTHDF3, DEPP1, MOXD1, TMEM187, RPS18, SLC35D2, SORL1, RDH11, PCNA, CKAP2, RPS6KA3, TBC1D8B, SGPL1, HECA, MBD1, PCMT1, PAQR3,
ZNF451, CLINT1, DAAM1, ATP6V0B, SPAG1, NHS, PHF11, DCAF4, RCN2, FBLN5, KLHL24, ANGEL2, OSMR, NFAT5, ATXN3, YIPF6, ACSF2, RAPGEF5, ATP7A, DBH, LGALS3, CYP51A1, SLC9A6, MPC1, DSE,
EBI3, PDYN, HMGCS1, TMEM106B, ATG16L1, MTRR, RORA, FZD6, CDH11, MOSPD1, IDH3A, ZNF14, RABGAP1L, EIF2AK3, CMTM6, HIGD1A, MOAP1, ENTPD5, IRF4, SERPINA5, PIN1P1, BCAT1, HSPA12A, MTDH, OLR1,
BNIP3L, ATG2B, IDS, POLR2B, GPR137B, RPIA, ZNF443, L2HGDH, CEMIP2, HPRT1, CDR2, RBBP8, SWAP70, MAFK, NUP58, KAZN, DHX40, PPP2R5C, TMOD1, TRIM5
